Set: thioridazine-6989
Species: Homo sapiens
Database: Enrichr library Old CMAP
Set type: genes differentially expressed after treatment with a drug or compound
Resource: http://www.broadinstitute.org/cmap/

Up-regulated or higher (100):
SIDT2 PTPRE PATJ ISG20 CEACAM7 SERPINE2 IFIT1 AQP3 TLE4 NFKB2 SLC1A4 CCNG2 APOBEC3B BCL6 CD44 SLC22A4 ZKSCAN5 LMF2 MAFF THBD SERPINA3 KLHL24 H2BC11 CYP1A1 ERN2
EGR1 H3C2 INSIG1 SPTLC3 SETD4 LSM4 AURKA H2BC17 BHLHE40 NAV2 DDIT3 IL4R DLG5 SH3TC1 SIX2 ID4 IL27RA IRF2BP1 GPR87 MT1F HBP1 TNFAIP1 GEM FZD7 KCNA5
ZNF516 C19orf73 PLEKHF1 TUBA3C KANSL1L THAP3 PRKACA IRS2 SAA4 TAOK1 SLC7A11 TMPRSS2 PHLDA1 NEDD9 KYAT1 PLCB1 CGA HMGCS1 PDE4DIP BMERB1 SAT1 PCSK7 UTP14A DTNA ATF3
AREG DUSP4 CD55 GLRX SOX9 JUN CYLD LPIN1 TFPI2 MAP3K8 IGFBP3 IER5 GABRA2 CSGALNACT1 OVGP1 CTNS TNFAIP3 KLF6 SQSTM1 DDIT4 LRIG1 PPP1R15A HSPA6 PDAP1 TRIM2

Down-regulated or lower (100):
RPS17P5, ZNF180, EFHD2, RWDD3, SLC9A2, FRS2, CLCN5, NEDD4, AXIN1, CTAGE9, LZTR1, WDR4, SH2B3, BRINP3, MGC12488, EEF2KMT, ERMAP, ZC3H12A, ENTPD5, SOBP, POTEKP, CLSPN, MOSPD3, ARB2A, ALKBH4,
SLC20A2, MYL5, UNC119, BAK1, BACE1, CTC1, CSTA, IL17RB, CCDC15, ADAM15, DNAL4, NUBPL, CWF19L1, MRNIP, RANGRF, MBNL3, NRGN, NAT10, TNRC6B, FKBP5, FAN1, LOC257152, METTL16, SOX12, CDKN2C,
MATCAP2, HIRA, CNKSR1, RGS19, CBR4, RBM14, TRMT2A, CARD8, GHR, RPUSD2, SLC27A6, SPRYD7, NUDT6, BCOR, ZFP69B, NDUFAF7, ZNF668, MRPS27, EPN3, SNAPC2, KLHL26, JMJD4, TEDC2, FAAP100, ATG9A,
BAHD1, LYPD1, PGPEP1, MAMLD1, LIG4, TEAD4, POLD3, WDR62, RAPGEFL1, GRWD1, MEN1, ADAP2, MTNAP1, PYCR3, TBL3, CCDC86, PCTP, RNASEL, DTL, CILK1, ZNF675, GJA1, ORC1, FOXC1, LRRC8E
